Gene list: CRCGN011_HEPG2_24H:N11
Species: Homo sapiens
Database: Harmonizome dataset Carcinogenome Chemical Perturbation Carcinogenicity Signatures
Description: roxarsone 2.49 um perturbation at 24 h in HEPG2 (Carcinogenome)
Set type: small molecule perturbation
Association: gene-small molecule perturbation associations by differential expression of gene following small molecule perturbation
Measurement: gene expression by L1000 assay

Increased expression (22):
- GPER1 (G protein-coupled estrogen receptor 1)
- ABCC5 (ATP binding cassette subfamily C member 5)
- NR3C1 (nuclear receptor subfamily 3 group C member 1)
- NUDT9 (nudix hydrolase 9)
- MSRA (methionine sulfoxide reductase A)
- TLR4 (toll like receptor 4)
- PEX11A (peroxisomal biogenesis factor 11 alpha)
- STIMATE (STIM activating enhancer)
- EVL (Enah/Vasp-like)
- COQ8A (coenzyme Q8A)
- TIAM1 (TIAM Rac1 associated GEF 1)
- TRAK2 (trafficking kinesin protein 2)
- CCNA1 (cyclin A1)
- CHN1 (chimerin 1)
- DDX10 (DEAD-box helicase 10)
- SOCS2 (suppressor of cytokine signaling 2)
- GDPD5 (glycerophosphodiester phosphodiesterase domain containing 5)
- HYOU1 (hypoxia up-regulated 1)
- GSTZ1 (glutathione S-transferase zeta 1)
- ADH5 (alcohol dehydrogenase 5 (class III), chi polypeptide)
- CBR3 (carbonyl reductase 3)
- RYR1 (ryanodine receptor 1)

Decreased expression (23):
FAIM, PPP2R3C, VAT1, PLK1, GNAS, ERBB2, FIS1, NRIP1, G3BP1, RGS2, CCNB2, OXA1L, DNAJB6, GTF2A1, LGMN, CLDN4, ITGB1BP1, CDC25B, PRICKLE3, RPUSD2, MAP4K4, PTGES3, CDKN2B
